Organism: Homo sapiens
Source: KEA3, L1000FWD kinase drug targets library
Content: genes that change under drugs that target the kinase (L1000)

Genes (419):
ABCG1 ABL1 ACAT1 ACBD3 ACTN4 ACTR3 ADAM8 ADD3 ADGRG2 ADO AGPAT1 AGRN ALCAM ALDH18A1 ALDH1A1 ALDH1A2 ALDH2 ALDH5A1 ANXA9 APBB2 AQP1 AREG ARHGEF2 ARHGEF3 ARL3
ARL4A ARPP19 ASPN ATF3 AURKA AZU1 BAG3 BCL3 BLCAP BOLA1 BRD4 BRPF1 C3 CA12 CA2 CACNA1A CADM1 CANT1 CAV1 CAV2 CCDC86 CCN1 CCN2 CCND1 CD47
CDC25A CDCA4 CDH1 CDH11 CDH6 CDK7 CDKN1B CELSR1 CETN2 CISD1 CLDN3 CLIC4 CLIC5 CLTA CLTB COL11A1 COL18A1 COL1A2 COL3A1 COL6A1 COL6A3 CPE CRK CSF2RB CSTA
CSTF1 CTBS CXCL12 CYBRD1 CYP1A1 CYP1B1 DAB2 DAD1 DAPK1 DBN1 DCUN1D4 DDR1 DDX17 DDX28 DEGS1 DHCR24 DHFR DHRS2 DKK1 DKK3 DLK1 DNAJB1 DOCK9 DPYSL3 DUSP4
DUSP7 DYRK2 EFHC1 EFHD2 EGR1 EID1 EIF4B EIF4ENIF1 ELMO1 ENOPH1 ERG ETV5 EXOSC4 EYA2 EZR F5 FABP4 FABP6 FAM149A FAM171A1 FAM30A FARSA FASTKD5 FBXO2 FEZ1
FOS FOSB FOSL1 FOXO3 GADD45B GALNT12 GAREM1 GAS7 GDF15 GEM GEMIN4 GLDC GNE GNLY GPATCH8 GPM6A GPRC5B GPX3 GRAMD1B GSN GSTM3 H2AC6 H2BC12 H2BC12L H2BC5
HACD1 HACD2 HACD3 HBB HBEGF HES1 HEXA HIC2 HK2 HLA-B HMG20B HMGN1 HMGXB4 HMOX1 HOMER1 HOPX HS2ST1 HS3ST3A1 HSPA1A HSPA6 HSPA8 HSPB8 HSPH1 ID3 IDH2
IER3 IER5 IFIT1 IFITM1 IFITM2 IFITM3 IFT25 IFT57 IGFBP2 IGFBP3 IGFBP5 IGFBP7 IL1R1 IL1R2 IL7R IMP3 IQGAP2 IRF8 ISG15 ISG20L2 ITFG1 ITGB1 JADE2 JAG2 JMJD6
KANK1 KAZN KDM3A KEAP1 KMO L1CAM LCN2 LGALS4 LHX2 LPL LRRC17 LTB LYN MAF MAFB MAP7 MAST4 MDK ME2 MEF2A MEF2C MEIS2 MERTK METTL13 METTL18
METTL3 MGLL MID1 MID1IP1 MIEF1 MIOS MMP1 MPO MRPL3 MRPS2 MSLN MT2A MTERF3 MTSS1 MYBPC1 MYCN MYLIP NCOA1 NDP NEBL NEFL NET1 NFATC3 NGDN NGRN
NID1 NKX3-1 NMU NOTCH2NLA NPR3 NR4A2 NRN1 NRP1 NSFL1C NUP62 NXT1 OLFML3 PARK7 PBX1 PBX3 PCLAF PDE4DIP PDIA3 PDLIM5 PEG3 PFKP PHYH PIN1 PIP PLAU
PLIN2 PLLP PLPP3 PLS1 PLVAP POLG2 PON2 POSTN PPBP PPFIBP2 PPIB PPOX PPP1R1A PRPF40A PRUNE1 PSPH PTGES PTX3 PXDN QPCT RAB4A RAD9A RANGRF RAP1A RARRES2
RBP1 RGS1 RGS2 RHOF RNASE2 RNASET2 RNF113A RNF19B RPP38 RPS11 RPS5 RRAGC RRS1 RUBCNL RUNX3 S100A8 S100P SCG2 SCG5 SCNN1A SDC1 SDC2 SDHD SELENOP SEPTIN2
SEPTIN6 SERPINA3 SERPINB3 SERPINB4 SERPINB5 SERPINF1 SERTAD2 SETD5 SF3B4 SH3BGRL SH3YL1 SLC1A1 SLC2A10 SLC2A3 SLC30A1 SLC38A2 SLC44A4 SLC5A3 SLC6A14 SLC7A8 SLCO4A1 SLPI SMAD7 SMARCA2 SNRPB
SOX11 SPARC SPEN SPOCK1 SRC SRPX SSR4 ST3GAL1 STC1 STEAP3 STEAP4 STX1A SUCLG2 SUV39H1 SYNE1 SYNJ2 TAGLN TBL1X TBX3 TDO2 TGIF1 THBS2 TIMM9 TIMP3 TLE3
TM4SF1 TM9SF3 TMC5 TMEM14A TMEM14B TMEM158 TMEM176A TMEM176B TMEM45A TNFAIP2 TNFAIP8 TNFRSF1A TRAM2 TRIB2 TRIM2 TRIM22 TSKU TSPYL5 TUBA1A TUSC3 TWF1 TXLNA UAP1 UBE3C UCHL1
UFM1 UROS UTP14A VPS37B VSNL1 VTCN1 VWA5A WASHC4 WFDC2 WIPF2 XBP1 XPNPEP1 ZCCHC2 ZFP36 ZMYND11 ZNF146 ZNF302 ZNF443 ZNF574

Set: PTK2.PTK2B CPC014 A375 6H:BRD-K99545815-001-01-4:10
